9-ING-41_Hs 766T
Homo sapiens, Harmonizome dataset Tahoe Therapeutics Tahoe 100M Perturbation Atlas

9-ING-41 perturbation in Hs 766T cell line (Tahoe Therapeutics)

Set type: drug perturbation
Association: gene-drug perturbation associations by differential expression of gene following drug perturbation
Measurement: gene expression by RNA-seq

Increased expression (100):
- RPS6 (ribosomal protein S6)
- MT2A (metallothionein 2A)
- MYOF (myoferlin)
- MBNL1 (muscleblind like splicing regulator 1)
- ARHGAP29 (Rho GTPase activating protein 29)
- RPS3 (ribosomal protein S3)
- RPS2 (ribosomal protein S2)
- EEF2 (eukaryotic translation elongation factor 2)
- SQSTM1 (sequestosome 1)
- CLU (clusterin)
- RPS12 (ribosomal protein S12)
- AOPEP (aminopeptidase O (putative))
- GAPDH (glyceraldehyde-3-phosphate dehydrogenase)
- SEMA3C (semaphorin 3C)
- TXNIP (thioredoxin interacting protein)
- CDKN2A (cyclin dependent kinase inhibitor 2A)
- MBNL2 (muscleblind like splicing regulator 2)
- MSN (moesin)
- DST (dystonin)
- IFITM1 (interferon induced transmembrane protein 1)
- NFAT5 (nuclear factor of activated T cells 5)
- RPS19 (ribosomal protein S19)
- IGF2 (insulin like growth factor 2)
- CAMK2D (calcium/calmodulin dependent protein kinase II delta)
- SET (SET nuclear proto-oncogene)
- ENO1 (enolase 1)
- KTN1 (kinectin 1)
- ERBIN (erbb2 interacting protein)
- DOK5 (docking protein 5)
- PCCA (propionyl-CoA carboxylase subunit alpha)
- HSP90AA1 (heat shock protein 90 alpha family class A member 1)
- FOXP1 (forkhead box P1)
- KLF5 (KLF transcription factor 5)
- PELI2 (pellino E3 ubiquitin protein ligase family member 2)
- FN1 (fibronectin 1)
- FNDC3B (fibronectin type III domain containing 3B)
- RPL8 (ribosomal protein L8)
- RPS23 (ribosomal protein S23)
- MACF1 (microtubule actin crosslinking factor 1)
- NEK7 (NIMA related kinase 7)
- PABPC1 (poly(A) binding protein cytoplasmic 1)
- HSP90AB1 (heat shock protein 90 alpha family class B member 1)
- CRIM1 (cysteine rich transmembrane BMP regulator 1)
- LIFR (LIF receptor subunit alpha)
- ANKRD12 (ankyrin repeat domain 12)
- SYNE2 (spectrin repeat containing nuclear envelope protein 2)
- ELF2 (E74 like ETS transcription factor 2)
- RPL7 (ribosomal protein L7)
- RALGAPB (Ral GTPase activating protein non-catalytic subunit beta)
- RICTOR (RPTOR independent companion of MTOR complex 2)
- RPL37A (ribosomal protein L37a)
- PCBP2 (poly(rC) binding protein 2)
- RPLP2 (ribosomal protein lateral stalk subunit P2)
- YBX3 (Y-box binding protein 3)
- DSCAM (DS cell adhesion molecule)
- RPL37 (ribosomal protein L37)
- CEMIP (cell migration inducing hyaluronidase 1)
- RPS8 (ribosomal protein S8)
- HIVEP2 (HIVEP zinc finger 2)
- PLPP6 (phospholipid phosphatase 6)
- TNRC6B (trinucleotide repeat containing adaptor 6B)
- GBP2 (guanylate binding protein 2)
- IFITM3 (interferon induced transmembrane protein 3)
- DYNC1H1 (dynein cytoplasmic 1 heavy chain 1)
- SLC38A2 (solute carrier family 38 member 2)
- KMT2E (lysine methyltransferase 2E (inactive))
- TJP1 (tight junction protein 1)
- UBE2H (ubiquitin conjugating enzyme E2 H)
- ANKRD28 (ankyrin repeat domain 28)
- RPL11 (ribosomal protein L11)
- OSBPL6 (oxysterol binding protein like 6)
- IL6ST (interleukin 6 cytokine family signal transducer)
- RACK1 (receptor for activated C kinase 1)
- CENPF (centromere protein F)
- RPS17 (ribosomal protein S17)
- EIF1 (eukaryotic translation initiation factor 1)
- PCM1 (pericentriolar material 1)
- TPR (translocated promoter region, nuclear basket protein)
- KLHL24 (kelch like family member 24)
- REV3L (REV3 like, DNA directed polymerase zeta catalytic subunit)
- EPS8 (EGFR pathway substrate 8, signaling adaptor)
- TBC1D8 (TBC1 domain family member 8)
- RB1CC1 (RB1 inducible coiled-coil 1)
- CDK17 (cyclin dependent kinase 17)
- NT5C2 (5'-nucleotidase, cytosolic II)
- IRS2 (insulin receptor substrate 2)
- CTNNAL1 (catenin alpha like 1)
- CPLANE1 (ciliogenesis and planar polarity effector complex subunit 1)
- RPL36 (ribosomal protein L36)
- DYNLRB1 (dynein light chain roadblock-type 1)
- TRIP12 (thyroid hormone receptor interactor 12)
- RPL19 (ribosomal protein L19)
- ARHGEF28 (Rho guanine nucleotide exchange factor 28)
- TPX2 (TPX2 microtubule nucleation factor)
- PUM2 (pumilio RNA binding family member 2)
- PPDPF (pancreatic progenitor cell differentiation and proliferation factor)
- MKI67 (marker of proliferation Ki-67)
- PRKDC (protein kinase, DNA-activated, catalytic subunit)
- ECE1 (endothelin converting enzyme 1)
- ARRDC3 (arrestin domain containing 3)

Decreased expression (100):
- CD55 (CD55 molecule (Cromer blood group))
- MTSS1 (MTSS I-BAR domain containing 1)
- TIMP3 (TIMP metallopeptidase inhibitor 3)
- FLNB (filamin B)
- IL1RAPL1 (interleukin 1 receptor accessory protein like 1)
- SLC35F3 (solute carrier family 35 member F3)
- PTMA (prothymosin alpha)
- HSPA5 (heat shock protein family A (Hsp70) member 5)
- HSP90B1 (heat shock protein 90 beta family member 1)
- KCNMA1 (potassium calcium-activated channel subfamily M alpha 1)
- PHLDB2 (pleckstrin homology like domain family B member 2)
- SCD (stearoyl-CoA desaturase)
- ST3GAL6 (ST3 beta-galactoside alpha-2,3-sialyltransferase 6)
- LRRFIP1 (LRR binding FLII interacting protein 1)
- HIVEP3 (HIVEP zinc finger 3)
- RCOR1 (REST corepressor 1)
- NDRG1 (N-myc downstream regulated 1)
- PALLD (palladin, cytoskeletal associated protein)
- BLCAP (BLCAP apoptosis inducing factor)
- ANXA2 (annexin A2)
- PSD3 (pleckstrin and Sec7 domain containing 3)
- TMSB10 (thymosin beta 10)
- LAMC2 (laminin subunit gamma 2)
- ANO1 (anoctamin 1)
- INTS6 (integrator complex subunit 6)
- SQLE (squalene epoxidase)
- MEF2A (myocyte enhancer factor 2A)
- EMP1 (epithelial membrane protein 1)
- EXT1 (exostosin glycosyltransferase 1)
- GNB1 (G protein subunit beta 1)
- PODXL (podocalyxin like)
- STC1 (stanniocalcin 1)
- RALY (RALY heterogeneous nuclear ribonucleoprotein)
- S100A10 (S100 calcium binding protein A10)
- HM13 (histocompatibility minor 13)
- EPB41L1 (erythrocyte membrane protein band 4.1 like 1)
- ALCAM (activated leukocyte cell adhesion molecule)
- TMSB4X (thymosin beta 4 X-linked)
- GRB10 (growth factor receptor bound protein 10)
- SULF2 (sulfatase 2)
- CDH11 (cadherin 11)
- ADAMTS16 (ADAM metallopeptidase with thrombospondin type 1 motif 16)
- PTK2 (protein tyrosine kinase 2)
- CALU (calumenin)
- SEMA4B (semaphorin 4B)
- ABTB2 (ankyrin repeat and BTB domain containing 2)
- RABGEF1 (RAB guanine nucleotide exchange factor 1)
- FUT8 (fucosyltransferase 8)
- HSPG2 (heparan sulfate proteoglycan 2)
- PGK1 (phosphoglycerate kinase 1)
- ABI3BP (ABI family member 3 binding protein)
- LMNA (lamin A/C)
- LDLR (low density lipoprotein receptor)
- CDC42 (cell division cycle 42)
- OXR1 (oxidation resistance 1)
- HLA-B (major histocompatibility complex, class I, B)
- BCAR3 (BCAR3 adaptor protein, NSP family member)
- ZEB1 (zinc finger E-box binding homeobox 1)
- LDHA (lactate dehydrogenase A)
- ARPC2 (actin related protein 2/3 complex subunit 2)
- RPS24 (ribosomal protein S24)
- SEMA4A (semaphorin 4A)
- LOC112694756 (uncharaterized LOC112694756)
- RRBP1 (ribosome binding protein 1)
- COL4A5 (collagen type IV alpha 5 chain)
- NUMB (NUMB endocytic adaptor protein)
- F3 (coagulation factor III, tissue factor)
- H1-0 (H1.0 linker histone)
- APBB2 (amyloid beta precursor protein binding family B member 2)
- SLCO1B3 (solute carrier organic anion transporter family member 1B3)
- NRIP1 (nuclear receptor interacting protein 1)
- PPARG (peroxisome proliferator activated receptor gamma)
- ATP1B1 (ATPase Na+/K+ transporting subunit beta 1)
- THBD (thrombomodulin)
- WARS1 (tryptophanyl-tRNA synthetase 1)
- ITGA3 (integrin subunit alpha 3)
- EGR1 (early growth response 1)
- PLEC (plectin)
- NCOR2 (nuclear receptor corepressor 2)
- SIPA1L3 (signal induced proliferation associated 1 like 3)
- MPRIP (myosin phosphatase Rho interacting protein)
- ERO1A (endoplasmic reticulum oxidoreductase 1 alpha)
- AFAP1 (actin filament associated protein 1)
- CAVIN1 (caveolae associated protein 1)
- ZFAND3 (zinc finger AN1-type containing 3)
- CSNK1E (casein kinase 1 epsilon)
- ERGIC1 (endoplasmic reticulum-golgi intermediate compartment 1)
- ASAP1 (ArfGAP with SH3 domain, ankyrin repeat and PH domain 1)
- TPM4 (tropomyosin 4)
- MBOAT2 (membrane bound glycerophospholipid O-acyltransferase 2)
- TSC22D1 (TSC22 domain family member 1)
- CLIC4 (CLIC family member 4)
- FSCN1 (fascin actin-bundling protein 1)
- PYGL (glycogen phosphorylase L)
- BLZF1 (basic leucine zipper nuclear factor 1)
- CALR (calreticulin)
- CSMD2 (CUB and Sushi multiple domains 2)
- ASAP2 (ArfGAP with SH3 domain, ankyrin repeat and PH domain 2)
- TMEM263 (transmembrane protein 263)
- WDFY2 (WD repeat and FYVE domain containing 2)
